# CRCGN015_MCF10A.WT.HP_24H:I03

Organism: Homo sapiens
Source: Harmonizome dataset Carcinogenome Chemical Perturbation Carcinogenicity Signatures
Set type: small molecule perturbation
Association: gene-small molecule perturbation associations by differential expression of gene following small molecule perturbation
Measurement: gene expression by L1000 assay

benzyl-alcohol 11.11 um perturbation at 24 h in MCF10A.WT.HP (Carcinogenome)

Increased expression (20):
SSBP2 CXCR4 C2CD2 PNKP KLHL9 GATA2 PMAIP1 BLTP2 KIF5C TPD52L2 SLC25A13 SMIM40 PPP2R1A UNC119B BCL7B GADD45A ARPC1A POLDIP2 CCNA1 PLEKHA4

Decreased expression (20):
- IARS2 (isoleucyl-tRNA synthetase 2, mitochondrial)
- PCNA (proliferating cell nuclear antigen)
- DIPK1A (divergent protein kinase domain 1A)
- ATG3 (autophagy related 3)
- STAT1 (signal transducer and activator of transcription 1)
- G3BP1 (G3BP stress granule assembly factor 1)
- PANK2 (pantothenate kinase 2)
- PROZ (protein Z, vitamin K dependent plasma glycoprotein)
- SLC35A5 (solute carrier family 35 member A5)
- CDS2 (CDP-diacylglycerol synthase 2)
- PHKG2 (phosphorylase kinase catalytic subunit gamma 2)
- LOC102723713 (TP53-target gene 3 protein)
- ATRN (attractin)
- OVGP1 (oviductal glycoprotein 1)
- DDRGK1 (DDRGK domain containing 1)
- SNX5 (sorting nexin 5)
- KIZ (kizuna centrosomal protein)
- WNT10B (Wnt family member 10B)
- SLC25A20 (solute carrier family 25 member 20)
- SIRPA (signal regulatory protein alpha)
